# AD-59-IN33_0.1uM

Organism: Homo sapiens
Source: Harmonizome dataset NIBR DRUG-seq U2OS MoA Box Gene Expression Profiles
Set type: drug perturbation
Association: gene-drug perturbation associations by differential expression of gene following drug perturbation
Measurement: gene expression by RNA-seq

Dose=0.1uM, 1-[1-(4-fluorophenyl)-2,5-dimethyl-1H-pyrrol-3-yl]-2-(pyrrolidin-1-yl)ethan-1-one, Ubiquitin C-terminal Hydrolase 14 (USP14) Inhibitors targeting USP14 (Novartis, 675434)

Increased expression (15):
- RPS16 (ribosomal protein S16)
- ZNF90 (zinc finger protein 90)
- MYL2 (myosin light chain 2)
- RPL18A (ribosomal protein L18a)
- RPL28 (ribosomal protein L28)
- NUP93 (nucleoporin 93)
- TLCD1 (TLC domain containing 1)
- GNAS (GNAS complex locus)
- PPIC (peptidylprolyl isomerase C)
- PASD1 (PAS domain containing repressor 1)
- RPS18 (ribosomal protein S18)
- PMEPA1 (prostate transmembrane protein, androgen induced 1)
- SPCS1 (signal peptidase complex subunit 1)
- WDR46 (WD repeat domain 46)
- CSNK1E (casein kinase 1 epsilon)

Link: https://pubchem.ncbi.nlm.nih.gov/compound/675434
